SOCS6
Homo sapiens, Harmonizome dataset CM4AI KOLF21J CRISPRi Gene Perturbation Atlas

suppressor of cytokine signaling 6. The protein encoded by this gene contains a SH2 domain and a CIS homolog domain. The protein thus belongs to the cytokine-induced STAT inhibitor (CIS), also known as suppressor of cytokine signaling (SOCS) or STAT-induced STAT inhibitor (SSI), protein family. CIS family members are known to be cytokine-inducible negative regulators of cytokine signaling. The expression of this gene can be induced by GM-CSF and EPO in hematopoietic cells. A high expression level of this gene was found in factor-independent chronic myelogenous leukemia (CML) and erythroleukemia (HEL) cell lines. [provided by RefSeq, Jul 2008] (NCBI Entrez Gene Database, 9306)

Set type: gene perturbation
Association: gene-gene perturbation associations by differential expression of gene A following perturbation of gene B
Measurement: gene expression by RNA-seq

Increased expression (245):
FPGT FAM3B DDX43 HGF ACTA2 FOXD1 LRRTM2 HSPA1L PIWIL2 C6orf118 GABRA2 ASB16 RRH KCNJ8 MIXL1 ADAM32 SLC22A25 PLA2G10 BHMT BTN3A3 TTC29 MS4A6E CD96 CX3CL1 ACP7
ADAP2 KCTD19 SP140 CFAP299 NR4A2 PCDHB4 KCNJ9 CCNB3 GNLY SHC2 ZNF560 GLYAT IRF7 OR10A6 TMEM176B RASSF10 PTX3 FOXA2 RFPL2 TMEM71 MLNR S100A1 TMEM121 SPINK14 LGALS4
BRICD5 HYPK IL2RB ACOT12 CAPS FETUB TDRD9 KCNJ1 SLC15A4 C6orf58 MEI1 GDNF GPR26 C19orf38 FBLN7 SUSD2 AVPR2 PTGER4 SLC39A12 SERPINA10 COXFA4L2 GPR32 PHF11 TRPC7 MGAT4D
KLB PROC RAB36 ALG10B MS4A13 KCNT1 HAO2 TMEM275 SCPPPQ1 WHR1 SPEGNB C19orf85 RAMACL H4C12 FYB2 H3C3 CLEC20A ATP5MGL C1QTNF9 BARHL1 CCDC81 ACTL8 OR2A2 SLC22A16 MEP1B
FABP9 CST11 COL20A1 NAPSA FGF23 GGT5 PTPRQ MOB3A SH3TC2 LEF1 STYK1 MSX2 CATSPER3 JAGN1 LTBP2 CFAP99 C5orf58 KNG1 GNG8 C11orf96 FAM222A FAM163A EMX2 PRM1 ERICH6B
SCT TDRD10 F2RL2 SPINK9 DDX60 DNAH10 OXGR1 PHOSPHO1 BMX FBXO39 A3GALT2 EBF4 FNDC8 KRTAP5-11 CLIC2 CLIC5 HAMP SERPINA5 DHH SDS TMPPE LY6G6D GPR150 FAM151A LMX1B
WNT4 SLC17A6 UPK1B ITGAL SPHKAP LRRC3 ANKRD55 CYP26B1 ALS2CL PATE4 PROK2 ZFP92 KCNV1 ABCB1 TF CD200R1 RBM24 CHST5 KISS1R LHX6 SULT1C3 SGCG KCNH3 CCDC83 PF4V1
PGM5 PRSS27 NPR3 KRTAP13-4 IL23A MMP12 AMIGO3 CD36 NLRP1 KCNJ15 CMPK2 KLLN SMYD1 SP6 CYBB FCN3 CELA2B TNFSF9 PRSS55 DBH ABCA10 RAMP3 NTSR1 CLCN1 TDO2
ABCA6 UCP3 NPY1R ALG2 SLC15A2 AACS NBPF10 RPL4 MRPS15 MAPK12 NIN CFAP95 SCD5 RHBDD1 ZCRB1 GLTP NT5DC3 AFF2 MSH4 ZNF793 PIP4K2C MINDY2 GOT1 MACROH2A2 SP4
ZNG1B STEAP2 SMYD5 ZNF20 STX6 CALB2 SYT13 CHM VAPB PPFIA2 IMPACT SRCAP LYRM4 PHF7 DDX51 CHCHD6 ZFYVE19 DHX33 SLC38A10 CLPP

Decreased expression (110):
- PTCHD4 (patched domain containing 4)
- KLK13 (kallikrein related peptidase 13)
- GNG3 (G protein subunit gamma 3)
- TTPAL (alpha tocopherol transfer protein like)
- TMEM223 (transmembrane protein 223)
- COL16A1 (collagen type XVI alpha 1 chain)
- CORT (cortistatin)
- AP5S1 (adaptor related protein complex 5 subunit sigma 1)
- DUSP10 (dual specificity phosphatase 10)
- NAGS (N-acetylglutamate synthase)
- GSG1 (germ cell associated 1)
- TMEM140 (transmembrane protein 140)
- CRYGB (crystallin gamma B)
- TMT1B (thiol methyltransferase 1B)
- PRELID2 (PRELI domain containing 2)
- NPB (neuropeptide B)
- PFKFB1 (6-phosphofructo-2-kinase/fructose-2,6-biphosphatase 1)
- EIF3F (eukaryotic translation initiation factor 3 subunit F)
- PKD1L3 (polycystin 1 like 3, transient receptor potential channel interacting)
- LRRC8E (leucine rich repeat containing 8 VRAC subunit E)
- ITPRID1 (ITPR interacting domain containing 1)
- TMPRSS5 (transmembrane serine protease 5)
- NEURL1 (neuralized E3 ubiquitin protein ligase 1)
- STAC3 (SH3 and cysteine rich domain 3)
- ATP6V1G2 (ATPase H+ transporting V1 subunit G2)
- CASKIN1 (CASK interacting protein 1)
- S1PR1 (sphingosine-1-phosphate receptor 1)
- LDHAL6A (lactate dehydrogenase A like 6A)
- ANKRD42-DT (ANKRD42 divergent transcript)
- PCDHB14 (protocadherin beta 14)
- TM6SF2 (transmembrane 6 superfamily member 2)
- MALSU1 (mitochondrial assembly of ribosomal large subunit 1)
- MAP3K6 (mitogen-activated protein kinase kinase kinase 6)
- LHCGR (luteinizing hormone/choriogonadotropin receptor)
- INHBE (inhibin subunit beta E)
- KIRREL2 (kirre like nephrin family adhesion molecule 2)
- NOS3 (nitric oxide synthase 3)
- SIRPA (signal regulatory protein alpha)
- CFAP36 (cilia and flagella associated protein 36)
- LRRC36 (leucine rich repeat containing 36)
- NBPF8 (NBPF member 8)
- IGFBP7 (insulin like growth factor binding protein 7)
- SV2C (synaptic vesicle glycoprotein 2C)
- ITGA11 (integrin subunit alpha 11)
- CLUL1 (clusterin like 1)
- PRSS3 (serine protease 3)
- DPH1 (diphthamide biosynthesis 1)
- MUC19 (mucin 19, oligomeric (gene/pseudogene))
- SDR42E1 (short chain dehydrogenase/reductase family 42E, member 1)
- SMUG1 (single-strand-selective monofunctional uracil-DNA glycosylase 1)
- ENDOD1 (endonuclease domain containing 1)
- FUT1 (fucosyltransferase 1 (H blood group))
- TMEM198 (transmembrane protein 198)
- TSN (translin)
- RHOBTB2 (Rho related BTB domain containing 2)
- MAGI1 (membrane associated guanylate kinase, WW and PDZ domain containing 1)
- DCDC1 (doublecortin domain containing 1)
- KIAA1217 (KIAA1217)
- POLR3GL (RNA polymerase III subunit GL)
- KLHL2 (kelch like family member 2)
- NIT1 (nitrilase 1)
- SLC16A12 (solute carrier family 16 member 12)
- HSD17B4 (hydroxysteroid 17-beta dehydrogenase 4)
- ZNG1A (Zn regulated GTPase metalloprotein activator 1A)
- CRTAC1 (cartilage acidic protein 1)
- TEP1 (telomerase associated protein 1)
- SGK1 (serum/glucocorticoid regulated kinase 1)
- KLHL5 (kelch like family member 5)
- RPS7 (ribosomal protein S7)
- GCLC (glutamate-cysteine ligase catalytic subunit)
- ASCC1 (activating signal cointegrator 1 complex subunit 1)
- RBM12 (RNA binding motif protein 12)
- PHGDH (phosphoglycerate dehydrogenase)
- KLRB1 (killer cell lectin like receptor B1)
- SMOX (spermine oxidase)
- SLC35C1 (solute carrier family 35 member C1)
- PIK3C3 (phosphatidylinositol 3-kinase catalytic subunit type 3)
- NRBP1 (nuclear receptor binding protein 1)
- RALYL (RALY RNA binding protein like)
- CBFA2T2 (CBFA2/RUNX1 partner transcriptional co-repressor 2)
- IKBIP (IKBKB interacting protein)
- RPS6KA4 (ribosomal protein S6 kinase A4)
- PABPC5 (poly(A) binding protein cytoplasmic 5)
- ZNF177 (zinc finger protein 177)
- GDAP1L1 (ganglioside induced differentiation associated protein 1 like 1)
- PHYHD1 (phytanoyl-CoA dioxygenase domain containing 1)
- H2AC14 (H2A clustered histone 14)
- H1-2 (H1.2 linker histone, cluster member)
- ANKS1A (ankyrin repeat and sterile alpha motif domain containing 1A)
- LPIN2 (lipin 2)
- RPS27L (ribosomal protein S27 like)
- PHF5A (PHD finger protein 5A)
- ADAMTS14 (ADAM metallopeptidase with thrombospondin type 1 motif 14)
- RPTOR (regulatory associated protein of MTOR complex 1)
- ZMAT5 (zinc finger matrin-type 5)
- CNKSR2 (connector enhancer of kinase suppressor of Ras 2)
- UBXN11 (UBX domain protein 11)
- SEC14L5 (SEC14 like lipid binding 5)
- DNALI1 (dynein axonemal light intermediate chain 1)
- PTMA (prothymosin alpha)
- TLE3 (TLE family member 3, transcriptional corepressor)
- PLEKHG4B (pleckstrin homology and RhoGEF domain containing G4B)
- NAA20 (N-alpha-acetyltransferase 20, NatB catalytic subunit)
- PTPRJ (protein tyrosine phosphatase receptor type J)
- IFT25 (intraflagellar transport 25)
- DST (dystonin)
- MIB2 (MIB E3 ubiquitin protein ligase 2)
- CDRT4 (CMT1A duplicated region transcript 4)
- MIS18BP1 (MIS18 binding protein 1)
- LINS1 (lines homolog 1)
